PA-75-VL17_1uM
Homo sapiens, Harmonizome dataset NIBR DRUG-seq U2OS MoA Box Gene Expression Profiles

Dose=1uM (Novartis)

Set type: drug perturbation
Association: gene-drug perturbation associations by differential expression of gene following drug perturbation
Measurement: gene expression by RNA-seq

Increased expression (2):
- GAPDH (glyceraldehyde-3-phosphate dehydrogenase)
- RPS13 (ribosomal protein S13)

Decreased expression (1):
- NOC4L (nucleolar complex associated 4 homolog)
